Rifampicin
Homo sapiens, Enrichr library Proteomics Drug Atlas 2023

Set type: proteins whose abundance changes after treatment with a compound
Resource: https://www.nature.com/articles/s41587-022-01539-0

Up-regulated or higher (143):
- PMS1 (PMS1 homolog 1, mismatch repair system component)
- ZNF160 (zinc finger protein 160)
- FASTKD4 (FASTK mitochondrial RNA regulator 4)
- MCM9 (minichromosome maintenance 9 homologous recombination repair factor)
- RPL19 (ribosomal protein L19)
- HYAL2 (hyaluronidase 2)
- ZNF14 (zinc finger protein 14)
- NOVA2 (NOVA alternative splicing regulator 2)
- F3 (coagulation factor III, tissue factor)
- HNRNPA3 (heterogeneous nuclear ribonucleoprotein A3)
- CEP70 (centrosomal protein 70)
- TBC1D31 (TBC1 domain family member 31)
- CCDC85B (coiled-coil domain containing 85B)
- RPL36AL (ribosomal protein L36a like)
- FGFR2 (fibroblast growth factor receptor 2)
- NABP1 (nucleic acid binding protein 1)
- SUV39H1 (SUV39H1 histone lysine methyltransferase)
- TAF1B (TATA-box binding protein associated factor, RNA polymerase I subunit B)
- NEMP2 (nuclear envelope integral membrane protein 2)
- PARPBP (PARP1 binding protein)
- NKAP (NFKB activating protein)
- ERVK3-1 (endogenous retrovirus group K3 member 1)
- EIF3CL (eukaryotic translation initiation factor 3 subunit C like)
- RGN (regucalcin)
- ATPSCKMT (ATP synthase c subunit lysine N-methyltransferase)
- IGF1R (insulin like growth factor 1 receptor)
- SIPA1L2 (signal induced proliferation associated 1 like 2)
- KLC1 (kinesin light chain 1)
- PITX2 (paired like homeodomain 2)
- FGF19 (fibroblast growth factor 19)
- TMEM219 (transmembrane protein 219)
- TDRD9 (tudor domain containing 9)
- CAPRIN2 (caprin family member 2)
- NR1H2 (nuclear receptor subfamily 1 group H member 2)
- SASH1 (SAM and SH3 domain containing 1)
- ANAPC16 (anaphase promoting complex subunit 16)
- AGA (aspartylglucosaminidase)
- CERS4 (ceramide synthase 4)
- LSM10 (LSM10, U7 small nuclear RNA associated)
- HOXA9 (homeobox A9)
- ABCC9 (ATP binding cassette subfamily C member 9)
- ADCY10 (adenylate cyclase 10)
- CELSR3 (cadherin EGF LAG seven-pass G-type receptor 3)
- COA4 (cytochrome c oxidase assembly factor 4 homolog)
- HES1 (hes family bHLH transcription factor 1)
- PDGFC (platelet derived growth factor C)
- SPHK2 (sphingosine kinase 2)
- SLC45A4 (solute carrier family 45 member 4)
- TMEM106C (transmembrane protein 106C)
- SYTL2 (synaptotagmin like 2)
- ZMYND19 (zinc finger MYND-type containing 19)
- TCP1 (t-complex 1)
- SP110 (SP110 nuclear body protein)
- TLE5 (TLE family member 5, transcriptional modulator)
- HNRNPA1 (heterogeneous nuclear ribonucleoprotein A1)
- HSPA5 (heat shock protein family A (Hsp70) member 5)
- SEPTIN7 (septin 7)
- P4HA1 (prolyl 4-hydroxylase subunit alpha 1)
- ABRACL (ABRA C-terminal like)
- FSTL1 (follistatin like 1)
- STX16 (syntaxin 16)
- KCTD5 (potassium channel tetramerization domain containing 5)
- TPM4 (tropomyosin 4)
- ZBTB46 (zinc finger and BTB domain containing 46)
- PSEN2 (presenilin 2)
- MIEF1 (mitochondrial elongation factor 1)
- PEX26 (peroxisomal biogenesis factor 26)
- TPGS2 (tubulin polyglutamylase complex subunit 2)
- GNB2 (G protein subunit beta 2)
- DOP1A (DOP1 leucine zipper like protein A)
- TPI1 (triosephosphate isomerase 1)
- ATP13A2 (ATPase cation transporting 13A2)
- STOML1 (stomatin like 1)
- SP100 (SP100 nuclear body protein)
- ZDHHC23 (zDHHC palmitoyltransferase 23)
- ULK1 (unc-51 like autophagy activating kinase 1)
- RPE (ribulose-5-phosphate-3-epimerase)
- ALPK3 (alpha kinase 3)
- ABCB4 (ATP binding cassette subfamily B member 4)
- COL6A6 (collagen type VI alpha 6 chain)
- FER1L5 (fer-1 like family member 5)
- FAM117B (family with sequence similarity 117 member B)
- NDUFAB1 (NADH:ubiquinone oxidoreductase subunit AB1)
- COMMD6 (COMM domain containing 6)
- ACAP3 (ArfGAP with coiled-coil, ankyrin repeat and PH domains 3)
- ACIN1 (apoptotic chromatin condensation inducer 1)
- HMGB1 (high mobility group box 1)
- DCHS1 (dachsous cadherin-related 1)
- ZNF320 (zinc finger protein 320)
- DRC9 (dynein regulatory complex subunit 9)
- ZNF525 (zinc finger protein 525)
- SAP30 (Sin3A associated protein 30)
- SATB1 (SATB homeobox 1)
- P2RX4 (purinergic receptor P2X 4)
- RPS10 (ribosomal protein S10)
- ZNF576 (zinc finger protein 576)
- GATC (glutamyl-tRNA amidotransferase subunit C)
- SLC25A30 (solute carrier family 25 member 30)
- CCNA1 (cyclin A1)
- KMT2B (lysine methyltransferase 2B)
- LAMP1 (lysosome associated membrane protein 1)
- ODC1 (ornithine decarboxylase 1)
- XBP1 (X-box binding protein 1)
- MFSD8 (major facilitator superfamily domain containing 8)
- COL7A1 (collagen type VII alpha 1 chain)
- SLC25A39 (solute carrier family 25 member 39)
- HIF1A (hypoxia inducible factor 1 subunit alpha)
- EVA1C (eva-1 homolog C)
- SMO (smoothened, frizzled class receptor)
- STEAP3 (STEAP3 metalloreductase)
- DBNL (drebrin like)
- DNAJB9 (DnaJ heat shock protein family (Hsp40) member B9)
- STC2 (stanniocalcin 2)
- MGA (MAX dimerization protein MGA)
- ZNF808 (zinc finger protein 808)
- HSP90AB1 (heat shock protein 90 alpha family class B member 1)
- S100A5 (S100 calcium binding protein A5)
- ENTPD7 (ectonucleoside triphosphate diphosphohydrolase 7)
- MCFD2 (multiple coagulation factor deficiency 2, ER cargo receptor complex subunit)
- ZBED2 (zinc finger BED-type containing 2)
- CCT5 (chaperonin containing TCP1 subunit 5)
- RPL10A (ribosomal protein L10a)
- UBE2L6 (ubiquitin conjugating enzyme E2 L6)
- FXN (frataxin)
- TM7SF3 (transmembrane 7 superfamily member 3)
- ACTN1 (actinin alpha 1)
- HNRNPU (heterogeneous nuclear ribonucleoprotein U)
- RND3 (Rho family GTPase 3)
- VWA1 (von Willebrand factor A domain containing 1)
- GPATCH4 (G-patch domain containing 4 (gene/pseudogene))
- RPS20 (ribosomal protein S20)
- MOCOS (molybdenum cofactor sulfurase)
- ZNF593 (zinc finger protein 593)
- TMEM65 (transmembrane protein 65)
- GRAMD1A (GRAM domain containing 1A)
- FAU (FAU ubiquitin like and ribosomal protein S30 fusion)
- RCC2 (regulator of chromosome condensation 2)
- GAPDH (glyceraldehyde-3-phosphate dehydrogenase)
- MTSS2 (MTSS I-BAR domain containing 2)
- HSBP1 (heat shock factor binding protein 1)
- ELOVL1 (ELOVL fatty acid elongase 1)
- ERMARD (ER membrane associated RNA degradation)
- RALGAPA1 (Ral GTPase activating protein catalytic subunit alpha 1)

Down-regulated or lower (146):
ERICH5, HACD1, RABEP1, SELENOK, PML, PDLIM3, PFKFB1, ARFIP2, ECM1, ZNF551, FN1, HBA1, APOL2, TMEM98, GLMP, ENTR1, PHF1, TNFAIP3, PIGH, SF3B4, FBRSL1, MISP3, TFPI, ZNF304, SORBS1,
CDA, KHSRP, MTX3, IFI30, FSIP2, IQCE, UBAP1, PHLPP1, IRGQ, NIPA1, CRPPA, SLC35A1, NME6, ITGB1BP1, HINT3, KLF13, GALT, FAM114A1, DNAH12, SMPD1, TSPAN15, ZNF282, PIP, MARCKS, TSC22D4,
CES3, POF1B, UQCC2, UPRT, FBXL2, TACSTD2, STEAP1, SLC35A5, EPS15L1, SNRPC, F8A1, SPATA7, ARPC3, NCOA4, UBE2F, FRS2, GRTP1, GGPS1, SIRT3, TMEM184C, PEX5, BAIAP2, LMF1, TMOD3, ECI1,
LETMD1, NDRG2, TPBG, BAK1, RGPD2, MAP2, IAH1, DERPC, LYST, YAP1, NGFR, RAB11FIP4, ARFIP1, NCKAP1L, TFAP2C, MCTP2, TRAF5, MYO18B, MAVS, FKBPL, RECK, LMLN, KDELR1, IGFBP2, ISOC2,
ALKBH5, FANCC, APLP1, PM20D2, FBXL14, MED8, CPE, FUBP1, WIPI1, PTTG1IP, TXNDC15, STYX, CD82, S100PBP, CARD19, F13A1, COPS4, CLCN3, SYNE4, SCN11A, PPP1R2, TAF1D, ACTL8, CACNA1E, LTN1,
CCDC158, DCP1B, F2, NFYB, ZYX, GREB1, AZGP1, ARNT2, DUSP14, ESYT2, TCP11L1, SAYSD1, NFE2L2, HDHD3, KMT5B, TNNC2, KLC3, DNAH9, MARCKSL1, KRT8, SENP8
